Organism: Homo sapiens
Source: Enrichr library LINCS L1000 Chem Pert Consensus Sigs
Set type: genes differentially expressed after treatment with a drug or compound
Resource: https://maayanlab.cloud/sigcom-lincs/#/Download

Up-regulated or higher (242):
ABHD4, ACSL3, ACSS3, ACTB, ADAM12, ADGRG6, ADRB2, AK4, AKR1C1, AKR1C2, AKR1C3, ALCAM, ALDH1A1, ALDH1A2, ALDH1A3, ALDH2, ALDH3A1, ANPEP, ANXA2, ANXA3, ANXA5, APOA1, APOA2, APOB, ARC,
ARMCX3, ATF3, ATG5, ATP2B4, ATP6V1D, BAD, BAG2, BAG3, BCAT1, BIK, BMP2K, BPGM, C1R, C1S, CAPN1, CAPNS1, CASP2, CAV1, CAV2, CCL20, CD69, CD99, CDC25A, CDH2, CDK2AP1,
CEBPG, CENPU, CEP55, CES1, CHAC1, CHI3L1, CHI3L2, CHRDL1, CKS2, CLGN, CLIP3, CLU, CNN3, COCH, COL6A2, CRYAB, CSF2RA, CSRP2, CSTA, CTSH, CXCL1, CXCL2, CXCL3, CXCL5, CXCL8,
CYB5R4, CYP1B1, DDIT3, DKK1, DNAJB1, DNAJB2, DNAJC9, DRC9, DUSP5, E2F2, EGR1, EIF5, EIF5A, EMP3, ETNK1, EYA2, EZH2, F5, FADS1, FERMT2, FN1, FSTL1, G0S2, GABPB1, GABRP,
GATA6, GCLM, GLA, GNA11, GOLT1B, GSTA1, HACD1, HEBP2, HERPUD1, HMGCS1, HMOX1, HPGD, HPSE, HSD17B6, HSP90AA1, HSPA1A, HSPA6, HSPB1, HSPH1, IGFBP3, IGFBP6, IL1RN, IL33R, INHBE, ITCH,
JMJD6, JUNB, JUND, KCNMB1, KDELR3, KLK10, KLK11, KRT13, KRT19, KRT7, KYNU, LCN2, LHFPL2, LMO4, LRRFIP2, LTF, LYN, MAFB, MALL, ME1, MICB, MLLT11, MMP10, MRPL49, MSMB,
NEK7, NINJ2, NKX3-1, NSDHL, NUP58, ODC1, ORM1, PALLD, PDLIM4, PEA15, PENK, PERP, PGC, PHACTR2, PI3, PLAU, PLK2, PLOD2, PMAIP1, PMP22, POLE2, PPP1R15A, PPP1R3C, PPP2R3C, PROM1,
PTER, PTGES, PTGS2, RARRES2, RBPMS, REEP5, RGS2, RHOB, RIT1, RRAS, S100A10, S100P, SC5D, SCAND1, SDC4, SERPINA3, SERPINB2, SERPINB9, SERPINE1, SERPING1, SLC5A6, SLC7A11, SMURF2, SPOCK1, SPRR3,
SPTAN1, SPTBN1, SQLE, SRC, SRP54, ST18, STC2, STEAP1, STIP1, STK26, SYNCRIP, TACSTD2, TAGLN2, TBC1D9, TCN1, TF, TFPI, TGFBI, TGM2, TIMP3, TMPO, TMSB15A, TNFAIP8, TNFRSF11B, TNFRSF12A,
TPD52L1, TPM4, TSC22D2, TSPAN13, TSPYL5, TTK, TUBB, TUBB2A, TXNRD1, UAP1, UBE2S, USP1, VAMP7, VRK2, VTCN1, WDR1, ZBTB10

Down-regulated or lower (247):
IFIT1, NETO2, RAPGEF5, PRKDC, SUCLG2, NAV2, SPRY1, ACOT13, PGAP2, LAMP5, AASDHPPT, DSC1, TMEM45A, LRIG1, DLK1, TFF3, ATP10B, IMPDH2, SESN1, CXCL9, TMT1A, TCFL5, PDGFRA, PCK1, EIF4EBP1,
GALNT2, CA12, SEMA4D, CDH17, NDUFS2, NPIPB3, GBP2, FJX1, PCSK1, TNNT1, SPRY2, SPOCK2, HSD11B2, TMEM63A, MXI1, FUBP1, BST2, ENGASE, SFRP1, PAEP, RAB40B, SCGB2A2, STUB1, HEY1, CDC25B,
CPE, ERLIN2, AREG, SALL2, PCLO, PFKM, QPRT, CLC, RNF128, FKBP10, PTCH1, DSG1, BDH2, SCO2, CASP1, EIF3M, ZBED5, NTRK2, SORL1, IFITM1, GOLGA8A, CTSS, ABCG1, ITGA3, SAMSN1,
LEFTY1, VPS13C, PABPC4, PPOX, TRAF5, KLF5, NVL, MUC16, SLC39A8, KLK1, MTRR, OSBPL3, JADE2, ATP8A1, TMX4, A2M, ANK2, HNRNPA3, SNX1, LGALS4, SEMA5A, FAM120A, CXCL14, BTN3A2, PDGFD,
ZNF395, P3H4, LPCAT4, SPG11, B4GAT1, NFATC3, TXNIP, TSC22D3, BTBD3, CA2, TMEM176A, CDC42EP3, STK10, CDK5RAP3, MCTP2, DPEP1, LANCL1, ZDHHC11, POF1B, RNF186, ID1, DEGS1, KRT1, CGA, SERPINI1,
ALDH5A1, ATP2A2, GPA33, DNAJC12, DOCK9, LETMD1, TOMM20, ADAMDEC1, ASAH1, PCCA, GOLGA8H, SLC3A1, CST1, FZD10, COL3A1, LGALS3BP, ZMYND8, DHRS11, AUTS2, PDE1A, HOXB6, CBR4, SLC26A3, BEX3, FTO,
TCIM, CHP2, COASY, TSEN2, ADH5, PDCD4, DACH1, CDHR1, LAPTM4B, SCG2, PAN2, CUEDC2, CLIC5, CAPN3, FERMT1, PLAT, PIK3C2B, TUFM, HAL, SNAP25, RCAN2, ECH1, KAT2A, WDR59, TIMM9,
LSM5, GREM1, ANKRD10, MRPS2, PBX3, MCF2L, ACSL5, HLA-DPB1, KRT20, TIA1, MYH11, SCNN1A, DNPH1, TNKS, TUBB2B, ASS1, NOTCH1, RSL1D1, COL1A2, PRUNE2, TPP1, PLPP2, PTPN3, PEG10, RCN2,
GAREM1, LY75, CUTA, FABP1, GSTM3, THY1, TSKU, HNRNPA1, AQP3, SIRT3, CYFIP2, PCOLCE, PFKL, MAF, HOXB5, CACNA2D2, DUSP6, SCG5, SLC26A2, MYC, LRRC17, DDIT4, SPG7, CXADR, USP7,
CHGB, TRIM2, GPM6B, TRIM14, BPHL, TOX3, CTSC, PTPRN2, PRP4K, PER1, TMEM176B, PYCARD, APOLD1, CDK18, TSPAN12, FCGBP, RTN1, INA, ATM, ACOX2, MAP2K6, HS2ST1

Set: CID-5458317
